DA-49-ZD74_0.1uM
Homo sapiens, Harmonizome dataset NIBR DRUG-seq U2OS MoA Box Gene Expression Profiles

Dose=0.1uM, Latanoprost, Prostaglandin F agonists targeting PTGFR (Novartis, 5311221)

Link: https://pubchem.ncbi.nlm.nih.gov/compound/5311221
Set type: drug perturbation
Association: gene-drug perturbation associations by differential expression of gene following drug perturbation
Measurement: gene expression by RNA-seq

Increased expression (20):
BUD31, RPS5, FAU, FBXW5, MYL2, RPL37A, MYL6, RPS15, LGALS1, MANBAL, RPS7, NEDD8, GAPDH, AP2S1, TUBB, UQCC3, PSMB3, RPLP2, TAGLN, NME1

Decreased expression (21):
PLEKHA8 ACTG1 YBX1 KLHL7 PAPOLA TSC22D1 AHCY EDARADD KIF20B DHRS2 PEF1 VPS29 DCBLD1 U2AF2 GLTP STMN1 TAB1 ID1 LYPD6 RUFY1 PRMT5
